CRCGN016_MCF10A.WT.HP_24H:B17
Homo sapiens, Harmonizome dataset Carcinogenome Chemical Perturbation Carcinogenicity Signatures

ficz 1.0 um perturbation at 24 h in MCF10A.WT.HP (Carcinogenome)

Set type: small molecule perturbation
Association: gene-small molecule perturbation associations by differential expression of gene following small molecule perturbation
Measurement: gene expression by L1000 assay

Increased expression (6):
RRS1, NR1H2, TIPARP, PDLIM1, IL1B, CDC25B

Decreased expression (10):
CHMP4B, NPDC1, HOXA5, HSPA8, PCCB, NT5DC2, DNAJA3, RAI14, STAMBP, RPS6KA1
